Organism: Homo sapiens
Source: Enrichr library HDSigDB Human 2021
Set type: gene signatures collected for Huntington's disease research
Resource: https://www.hdinhd.org/

Genes (281):
A2M ABCA8 ACER3 ACTA2 ADAM12 ADAMTS12 ADAMTS16 ADAMTS5 ADARB2 AFF2 AKNAD1 ALCAM AMIGO2 ANK3 AP1S3 APOBEC3B APOBEC3D APOBEC3F APOBEC3G APOBEC3H ARHGAP18 ARHGAP24 ASIC4 ATP8A2 ATP9A
BRS3 C2CD2 CACNG8 CALB1 CALCRL CAV2 CCDC169-SOHLH2 CCDC85A CCDC92 CCND1 CD109 CD36 CD70 CDH1 CDH6 CFLAR CHST9 COL12A1 COL14A1 COL23A1 COL25A1 CORIN CTSO CYP1B1 DACH2
DCC DCDC2 DCHS2 DGKG DIPK2A DKK2 DNAI3 DOP1B DRAM1 DRD2 DSP DTX3L DUSP6 EDNRB EEF2KMT EMB EMP1 ENPP2 ENTPD3 EPHA2 ETS1 F3 F5 FAM86B1 FAM86B2
FAS FGF14 FGF19 FKRP FLI1 FOSL1 FOXA1 FOXD4 FOXD4L1 FOXD4L3 FOXD4L4 FOXD4L5 FOXD4L6 FOXP2 FREM2 FRZB FSIP2 FST FUT1 FZD5 GABRB2 GAD1 GALNT10 GASK1B GPC3
GRAMD2B GSX1 HGSNAT HHIP HS6ST3 IAPP IGFBP3 IGFBP7 IL13RA1 ILDR2 INKA2 INPP5D INSYN2A IQSEC3 IRAK1 IRS4 ITGA1 ITIH5 ITPRIPL2 KCNC2 KCNIP4 KCNMA1 KDR KIF26B KITLG
KLHL13 LANCL3 LGI2 LGR5 LHX4 LHX6 LIF LIMK1 LRP2 LUZP2 MAST4 MCF2 MCF2L MICALL1 MIMS2 MMRN1 MXRA8 MYL9 MYOF MYOM1 NACC2 NALCN NEGR1 NFIC NIPAL2
NKAIN2 NKD1 NKX2-1 NKX6-1 NKX6-2 NOVA1 NTN1 NXPH1 OGFRL1 OLFML2A PAMR1 PAPPA PAPSS2 PARP14 PARP8 PARP9 PCDH15 PCDH19 PCDH20 PCDHA1 PCDHA2 PCDHA3 PCDHA9 PCDHB7 PCSK2
PDE4D PHACTR2 PI15 PIEZO2 PIGZ PIK3R1 PKIB PLA2R1 PLAGL1 PLEKHG2 PON2 POU3F1 PPL PPP1R1C PRKACB PRLHR PTCHD4 PTGER3 RAB3D RASGRF2 RBMS1 RBMS3 RPH3A RRM2B SAMD5
SCN1A SCN2A SCN9A SCUBE3 SEMA3C SERPINB9 SERPINE1 SERPINF2 SERTM1 SH3D19 SHH SIM2 SKIDA1 SLC16A12 SLC22A15 SLC24A1 SLC7A2 SLCO5A1 SLIT2 SMOC2 SOHLH2 SOX14 SP5 SPON1 SRGAP3
ST18 ST6GALNAC3 ST8SIA4 STEAP3 STIM1 SULF1 SV2C SYTL5 TACR1 TENM2 TEX9 TFF3 TFPI TFPI2 THBS1 THSD7B TIGAR TLE2 TLN2 TMEM65 TMOD2 TP53 TP53INP1 TRPC5 TSHZ3
TTC6 TTLL9 UNC5D VGLL3 VXN WFDC1 WNT8B XKR4 ZFHX2 ZIC3 ZMAT3 ZNF117 ZNF221 ZNF267 ZNF280D ZNF284 ZNF462 ZNF490 ZNF536 ZNF557 ZNF558 ZNF595 ZNF708 ZNF716 ZNF718
ZNF726 ZNF728 ZNF732 ZNF836 ZNF841 ZNF90

Set: Genes Down-Regulated In HD Vs Control iPSCs After 60 D Of Differentiation GSE109534
Study: GSE109534
